PDGF
Homo sapiens, PTMsigDB

Category: sites that change under a treatment, curated by PhosphoSitePlus

Proteins with sites that go up (13):
- ACP1 (acid phosphatase 1): Y132 up; Y133 up; PMID 10671492, 10980198
- MAPK3 (mitogen-activated protein kinase 3): T202 up; Y204 up; PMID 16129686, 15630487, 10751321, 18056704, 19106095, 21215800 and 6 more
- PTPN11 (protein tyrosine phosphatase non-receptor type 11): Y546 up; PMID 12721296, 20133777
- PDGFRB (platelet derived growth factor receptor beta): Y751 up; Y771 up; Y581 up; Y740 up; Y579 up; Y1009 up; Y1021 up; Y716 up; Y763 up; Y775 up; Y778 up; PMID 8290276, 2550144, 10821867, 10744745, 7935391, 12149261 and 10 more
- MAP2K1 (mitogen-activated protein kinase kinase 1): S222 up; S218 up; PMID 16129686, 19106095, 26242183
- MAPK1 (mitogen-activated protein kinase 1): T185 up; Y187 up; PMID 16129686, 15630487, 10751321, 18056704, 19106095, 21215800 and 6 more
- TOB1 (transducer of ERBB2, 1): S152 up; S154 up; S164 up; PMID 12050114, 12151396
- CREB1 (cAMP responsive element binding protein 1): S133 up; PMID 17389598, 9528766
- AKT1 (AKT serine/threonine kinase 1): S473 up; T308 up; PMID 15065872, 16185843, 9690513, 16397254, 11809760, 11289110 and 13 more
- CTNND1 (catenin delta 1): S879 up; PMID 18950621, 22798526
- RAF1 (Raf-1 proto-oncogene, serine/threonine kinase): S338 up; S43 up; S621 up; PMID 16129686, 15664191, 8349614, 19933846
- PDGFRA (platelet derived growth factor receptor alpha): Y572 up; Y574 up; Y754 up; Y1018 up; Y988 up; PMID 11818394, 9454734, 7523122, 18701889, 7535778, 21215800
- MAP2K2 (mitogen-activated protein kinase kinase 2): S226 up; PMID 19106095, 26242183
